Organism: Mus musculus
Source: Enrichr library SysMyo Muscle Gene Sets
Set type: genes differentially expressed in disease samples or models against controls
Resource: http://sys-myo.rhcloud.com/

Down-regulated or lower (170):
1110002E22Rik, 2310015K22Rik, 5031439G07Rik, A930003A15Rik, Aamdc, Acsl3, Acsl4, Actg2, Actr3b, Acyp1, Adam9, Adcy9, Agl, Aimp2, Alkbh5, Amotl1, Ap1s2, Arhgap20, Asb14, Atp1b2, Atp8a1, Bex1, C2cd2, Cadm1, Calm3,
Camk2a, Cap2, Capn3, Casp12, Casq1, Cbr2, Ccdc134, Ccnk, Cdk19, Ces1d, Cnksr1, Cpeb1, Cst3, Ctxn3, Cul3, Cyb5r1, Dcaf5, Dipk1a, Dkk2, Dlgap4, Dusp3, Eda2r, Ehbp1l1, Eif4ebp2, Enox2,
Exoc7, Fbxl4, Fez2, Flcn, Gamt, Gdap1, Gnptab, Golm1, Gpc1, Gpd2, Gpt2, H4c9, Hbegf, Hif1an, Hspb3, Hspb8, Hsph1, Ifngr2, Ift122, Igf1, Ighm, Il12a, Irx3, Itpr1, Jph1,
Jph2, Jpt1, Kazald1, Klhl40, Kpna4, Lgals1, Lingo3, Map7d1, MARC2, Mat2a, Mllt11, Mllt3, Msrb3, Mss51, Myhas, Mylk2, Naa16, Naa50, Nabp1, Nol3, Odc1, P4ha1, Park7, Pbxip1, Pdlim3,
Pex12, Phka1, Phkb, Piezo1, Plaat1, Plpp7, Pmepa1, Popdc3, Ppp1r3c, Prkab2, Prkag3, Psmd8, Psme4, Pstpip2, Ptpn21, Ptx3, Rab10, Rab40b, Rock2, Rragd, Sav1, Serpinb6a, Serpine2, Setd7, Slc16a10,
Slc2a3, Slc37a4, Slc38a4, Slc44a2, Smarca1, Smox, Smpx, Sms, Smtnl2, Smyd2, Snx24, Snx5, Sort1, Sox6, Spryd7, Sqstm1, Srpra, Stab2, Stat5b, Stk26, Sub1, Synm, Tab2, Tatdn1, Me1,
Tecr, Tigar, Tmem38b, Tmod1, Tpbgl, Trim63, Triobp, Tsc22d3, Ttll7, Ubac1, Ubap1, Ube2d1, Ubr3, Unc45b, Usp47, Vasp, Vps37a, Vps72, Xpr1, Xtbd1

Gene list: MGS966 Murine age8wk quad ERRgamma overexpression v control GSE22086
Study: GSE22086
